Compound: ethaverine
Species: Homo sapiens
Database: DSigDB
Evidence: expression signature from Connectivity Map microarrays

Down in HL60 cells (54):
CHAC1, ADRB2, ATF5, VGLL4, SLC2A14, BHLHE40, TMEM45A, UBE2J1, TCF7L2, DDIT4, CDKN1A, STC2, BNIP3L, SLC2A3, ATF3, RGS1, CCL3, SLC2A5, SLC7A11, NEDD9, PMAIP1, CCL3L3, JUN, TBC1D30, NCF1,
KDM3A, CD300A, ADM, MAFF, PTGER4, CXCL8, SLC6A8, PTGS2, VLDLR, CTH, PLOD2, HMGCS1, ENO2, BNIP3, ZNF395, RGS16, EGR1, NCF1C, SPP1, PLIN2, SLC6A10P, NCF1B, HCAR3, NDRG1, PSAT1,
NREP, CCL3L1, CD69, P4HA1

Up in HL60 cells (20):
- ARL4C (ARF like GTPase 4C)
- PDE4B (phosphodiesterase 4B)
- DOCK4 (dedicator of cytokinesis 4)
- CD86 (CD86 molecule)
- SDC2 (syndecan 2)
- THBS1 (thrombospondin 1)
- FTH1 (ferritin heavy chain 1)
- PLSCR1 (phospholipid scramblase 1)
- KYNU (kynureninase)
- GRAMD1B (GRAM domain containing 1B)
- MICAL2 (microtubule associated monooxygenase, calponin and LIM domain containing 2)
- ANXA1 (annexin A1)
- MCTP2 (multiple C2 and transmembrane domain containing 2)
- SAT1 (spermidine/spermine N1-acetyltransferase 1)
- CD38 (CD38 molecule)
- AXL (AXL receptor tyrosine kinase)
- FTH1P5 (ferritin heavy chain 1 pseudogene 5)
- IFI30 (IFI30 lysosomal thiol reductase)
- PIK3R2 (phosphoinositide-3-kinase regulatory subunit 2)
- ENTPD1 (ectonucleoside triphosphate diphosphohydrolase 1)

Down in PC3 cells (3):
ADRB2, CYP1B1, SERPINE1

Up in PC3 cells (23):
- ABCA1 (ATP binding cassette subfamily A member 1)
- BCL2A1 (BCL2 related protein A1)
- BHLHE40 (basic helix-loop-helix family member e40)
- CCNG2 (cyclin G2)
- CD55 (CD55 molecule (Cromer blood group))
- CEMIP (cell migration inducing hyaluronidase 1)
- CTH (cystathionine gamma-lyase)
- DDIT4 (DNA damage inducible transcript 4)
- DUSP1 (dual specificity phosphatase 1)
- GK (glycerol kinase)
- GPRC5A (G protein-coupled receptor class C group 5 member A)
- HBEGF (heparin binding EGF like growth factor)
- ID1 (inhibitor of DNA binding 1)
- IL11 (interleukin 11)
- ISG20 (interferon stimulated exonuclease gene 20)
- ITPR1 (inositol 1,4,5-trisphosphate receptor type 1)
- MAP7 (microtubule associated protein 7)
- PDE4D (phosphodiesterase 4D)
- PTGES (prostaglandin E synthase)
- PTHLH (parathyroid hormone like hormone)
- PTP4A1 (protein tyrosine phosphatase 4A1)
- STC1 (stanniocalcin 1)
- TGFB2 (transforming growth factor beta 2)
